Experiment: E2F1 OE HUMAN GSE1562 CREEDSID GENE 998 DOWN
Species: Homo sapiens
Database: ChEA3 benchmark signatures
Content: genes that go down after a single transcription factor is knocked out, knocked down or overexpressed (GEO study)

Genes (295):
PLEC, BOLA2, MAP2K5, KRT18, PCMT1, IGFBP7, RPL38, CALD1, ENTPD6, HSPA1B, CCT2, PTTG1IP, GDI2, SEPTIN9, MITF, FTH1, HSP90B1, PRKAR1A, NDUFS3, KLF6, TAF10, CCZ1B, VBP1, CPNE1, TNC,
CCNB1, GTF2A2, PICALM, TALDO1, KLF9, KPNA2, DPM1, CAPG, CCN2, PPP1CC, SHC1, SND1, GSN, UPP1, HNRNPC, TPI1, PARP1, TXNRD1, PEA15, GSTO1, VAMP7, NCOA4, PLP2, SDHB, RABGGTB,
PIR, SEPHS2, BAMBI, CLIC1, MXI1, BZW1, G3BP2, UGDH, DDX39B, RCHY1, TUBB2A, IARS1, LGALS3BP, NSUN5P2, ACTL6A, TXNL1, IL1RAP, HSPA5, IGHV3OR16-13, HNRNPM, LITAF, MYH9, PLP1, CREB3L2, TRAF3IP2,
ADGRG6, PCBP1, ANAPC13, MT1B, APEX1, MIA, ATP5F1C, ANKS1A, RTCA, MAGEA1, SLC25A6, RBMX, TGFBI, COX11, HLA-A, HES1, MID1, GABARAPL2, TRIM2, USP33, CAV1, ADGRG1, AHSA1, MORC3, PMP22,
YBX1, ZCCHC24, SNU13, ENC1, G3BP1, TKT, MAGEB2, LGMN, RARS1, EIF3F, HNRNPCL1, IDH1, KANK1, TMEM59, DDX21, CAPNS1, VDAC2, IFI16, ISCU, MORF4L2, IER3, HMG20B, PSMD14, PCLO, DDX1,
TRIB2, TOMM34, SRP54, BAZ2A, EIF2B2, PFKM, SARS1, EIF4H, CCT8, UTP3, RPL12, CD74, MYOF, PGK1, STOML2, KARS1, MAGEA3, MOK, PMEL, PLOD3, TOB2, SACM1L, NONO, CAPN3, MRPL3,
NOLC1, MT1F, SLC26A2, CDK4, SLC23A2, COPB2, RNF44, TSLIG3A, SNRNP200, RPS19, SOX10, RRAGA, MLANA, SH3BP5, PRDX6, ST6GAL1, PYGB, ACTR2, TUBA1A, CAPZA1, ABTB2, BECN1, ACTR3, CRYZ, AMPD2,
RAB5A, RPSA2, SELENOF, RTL8C, SCARB1, SLC3A2, TGIF1, TTC1, RPS16, TSC22D1, EIF3G, COMT, DNAJB1, OAT, SASH1, SEC61G, WWTR1, TBCE, TYR, PUF60, MBP, UBA2, DCT, ST13, GNE,
GYG1, PTGES3, EIF3I, ARL6IP1, RPL41, NPTN, TM4SF1, ATP5F1A, ATP6V1G1, RPS29, PDE4B, PHB2, ZNF146, STOM, COPB1, CCT3, ATP5PD, MYL12B, FHL2, SERP1, SCHIP1, NME1-NME2, ETFA, MTHFD1, TAX1BP1,
EIF4A2, DAD1, SARAF, SUMO1, MAGEA12, SSX3, ANXA2, LAMP2, C1QBP, COX7A2L, CCT6A, KLHL9, CSRP1, RGS1, MAGEA2B, UGP2, HLA-DRA, DUSP6, PALLD, MAGEA5P, GPX1, ETFB, OARD1, AIMP2, TCP1,
TSG101, CCT7, EIF3E, CNBP, RANGAP1, ECD, SLC7A5, VPS72, CCN3, ST3GAL4, PDHB, LAMTOR5, TUBA3C, TPT1, RPS4X, RAB9A, TOMM20, AHNAK, PGD, TMED10, HSPA8, HPRT1, MAGEB1, BHLHE40, SH2B3,
TSPAN3, FOS, MAD2L1BP, HSPB1, RPL10A, ARHGDIA, IFNGR2, CIRBP, ID1, MAFF, ERBB3, ACBD3, SSB, TSNAX, PPID, COPS5, AASDHPPT, SLC25A46, PRAME, CKS2
